Organism: Mus musculus
Source: Enrichr library RNAseq Automatic GEO Signatures Human
Set type: genes differentially expressed between conditions of a GEO RNA-seq study

Up-regulated or higher (250):
AC016708.2, AC018755.18, Acp6, Acsm3, ACTG1P11, ACTG1P2, Actrt3, Agk, AL589743.1, Alas1, Aldh1a1, Alox5, Als2, Ampd3, ANKRD18A, Ano7, Anpep, Anxa1, Anxa6, Aoah, Apip, Areg, Atf5, Atpaf1, B4galt5,
Basp1, Bex3, Bex4, Blvra, Bpi, Bst1, C1ORF186, C1ORF228, C2ORF74, C3ar1, Cacna2d3, Cd24a, Cd48, Cd59a, Cda, Cdkn2a, Cdr2l, Cebpe, Cenpu, Chfr, Cilp2, Clec12a, Clec4d, Clec5a, Cndp2,
CNN2P1, Cntnap4, COA1, Col17a1, Colgalt2, Coro2a, Cpa3, Cps1, Csf2rb, Ctdp1, CXCL8, Cxcr2, Cyb5a, Cybb, Cyp1b1, Dleu7, Dnajc12, DUXAP8, EEF1GP1, Ell2, Enpp4, Erg, F13a1, FCAR, FCGR3B,
Fcgr4, Fhit, Fpr2, Fuz, Galnt14, Gata2, Gne, Gnpda1, Gpr85, Grk6, Grm8, Grpel1, Gspt2, Gstm1, Gtsf1, Gypc, Hsbp1l1, Ifi211, Ift57, Ipcef1, Itm2a, Jazf1, Kcnk5, Kif21a, Klf1,
Lin7a, LINC01296, Lrpap1, Lrrc14b, Lyz1, Fez1, Mageb2, Maged1, Map4k2, MARC2, Mbd1, Mctp2, Mest, Mettl9, Mgmt, Mims1, Mpo, Mroh6, Ms4a3, Mtarc1, Mturn, Mzb1, NBEAP3, Nectin1, Nefh,
Nfam1, Nhlrc3, Nmnat3, Nr2f2, Nrn1, Nudt16, Odc1, Olig2, Orai2, P2ry13, P4hb, Padi4, Pald1, Pard3, Pcolce2, Pdhx, Phactr1, Pink1, Pitx1, Plac8, Plcb1, PNMA6A, PNPLA4, Pram1, Pramex1,
Prg2, Proser1, Prrt4, Pstpip1, Pstpip2, Ptger2, Ptgr1, Ptprcap, Rab32, Rab3c, Rac3, Rbm11, Rin3, Rogdi, RP11-1070B7.2, RP11-1070B7.3, RP11-259G18.3, RP11-371A22.1, RP11-692N5.2, RP11-85G20.2, RP5-862P8.2, RPS16P9, RPS2P5, RPS4XP22, Rragd,
S100A12, S100a9, S1pr4, SDHAP3, Sema4a, Serpinb10, Serpinb2, Serpinb6a, Slain1, Slc16a10, Slc16a14, Slc22a16, Slc24a4, Slc26a8, Slc7a8, SLFN13, Spin3-ps, Spry1, Sv2b, Svip, Tagap, Tent5a, Tesc, Tfdp2, Themis2,
Tlr4, Tnfaip6, Tnfaip8, Tnfrsf8, Tpgs2, TPM3P9, Trib2, Tshz3, Tspan14, Tspan2, Ttc12, Uchl1, Usp14, Vit, Wdr35, Yod1, Ywhaq, Zc4h2, Zdhhc3, Zfp28, Zfp30, Zfp329, Zfp518b, Zfp667, Zfp82,
Zfp92, Zik1, ZNF14, ZNF223, ZNF229, ZNF253, ZNF254, ZNF256, ZNF274, ZNF285, ZNF331, ZNF35, ZNF441, ZNF470, ZNF502, ZNF542P, ZNF544, ZNF571, ZNF585B, ZNF606, ZNF649, ZNF71, ZNF772, ZNF91, Zscan18

Down-regulated or lower (250):
AC011043.1, Acvr1, Adamts9, Adamtsl4, Add2, Adgrl1, Adprh, Afdn, Akap7, Akt3, Aldh1a3, Aldh3a2, Ank, Anxa4, Apba2, APOBEC3C, APOL4, Arhgef12, Arhgef3, Armc9, Asap2, Atp10a, Bank1, Barx1, Bcar1,
Bend4, Bfsp1, Bmi1, Bmpr1a, C10ORF35, C17ORF96, C9ORF64, Cacna2d4, Camk1d, CASC10, Ccdc92, Ccl28, Cd70, Cd93, Cdc42ep1, Cdkn1a, Cep70, Chst4, Cib3, Clic6, Commd3, Cpm, Cpne8, Cspg4, Ctnna1,
Ctso, Cttn, Cuzd1, Cyp26b1, Cyp2s1, Ddx3y, Dlx1, Dlx5, Dlx6, Dock6, Dpysl2, Ecm1, Eif1ax, Elavl4, Epas1, Epb41l2, Eps8, Fam20c, Flvcr2, Foxa1, Foxf2, Foxo1, Frmd4a, Fscn1, Fxr2,
Fzd3, Gaa, Galnt18, Gas6, Gbgt1, GOLGA8J, Gpc3, Gpx7, Hacd1, Hdx, HLA-DOB, Hlcs, Hmx2, Hmx3, Hnf4g, Hnmt, Hoxa10, Hoxa11, Hoxa13, Hoxa9, Hoxc4, Hs6st2, Icam4, Igf2bp2, Il12rb1,
Ism1, Itpripl2, Jag2, Kank2, Katnal2, Kazn, Kcnf1, Kcnq3, Kdm5d, Kif16b, Kynu, Lmo7, Lrig1, Ltbp4, Marveld1, Mcoln2, Mef2c, Mier2, Msx2, Mtmr11, Mvb12b, Myo1b, Myo1c, Myo6, Ncam1,
Nckap1, Neurog3, Nfix, Niban2, Nipal2, Nkd2, Nptx2, Nr2f1, Nt5c3b, Nuak1, Onecut2, Ovol1, Paqr8, Parp12, Pbx3, Pcca, PDCD6IPP2, Pde4a, Pdlim1, Pecam1, Pgap4, Pheta2, Phyh, Pitpnm2, Plekha5,
Plekhg2, Plpp7, Pmepa1, Popdc1, Ppic, Ppp1r14c, Ppp1r27, Prag1, PRKY, Proser2, Prr15, Ptk2, Ptp4a3, Ptpn13, Ptpn14, Ptprn2, Pxn, Rab13, Rab15, Rab34, Rab6b, Rabgap1l, Rcsd1, Ret, RNASEH1P1,
RP11-1180F24.1, RP11-578F21.10, RPS4Y1, Rubcnl, S1pr5, Satb1, Schip1, Sdc2, Serinc2, Serpinh1, Sesn1, Shox2, Shtn1, Six2, Skida1, Slc16a9, Sat2, Slc45a3, Slitrk5, Smagp, Smyd3, Snap25, Snx2, Snx24, Sobp,
Socs2, Spats2l, Specc1, Ssh3, Stard8, Stat5a, Sting1, Taf7, Tbc1d12, Tbx3, Tfap2a, Tgfa, Thnsl1, Tnfrsf13c, Tpk1, Trim16, Trim34a, Trim46, Trim9, Trp53, Trp73, Trpa1, Tsks, Ttc28, Tuba8,
TXLNGY, Uaca, ULBP2, Ulbp3, UQCRFS1P2, Ust, Vash1, Vat1l, Vav2, WHAMMP2, WHAMMP3, Wnt7b, Wsb2, Wwc1, XAGE1B, Zbed3, Zfp521, Zfp536, Zfp57, ZFY, Zic1, Zic2, Zic5, ZNF556, ZNF69

Gene list: Rna-Sequencing Mouse Hematopoietic Progenitors GSE97440 1
Study: GSE97440
